Organism: Homo sapiens
Source: CM4AI KOLF21J CRISPRi Gene Perturbation Atlas, Harmonizome

Up-regulated genes (252):
ABCA8, ABCB1, ACTL8, ADAM12, ADH1B, AKAP3, AKR1B15, ALDH1A2, ANKRD46, ANO3, APBB1IP, ARHGAP9, ATG9A, ATP13A5, BNC1, BORA, BTLA, BTNL9, C11orf16, C20orf202, C2CD4C, C5orf58, C8orf90, C9, CACNG2,
CALR3, CAPN14, CCDC141, CCNP, CD27, CD274, CD38, CD6, CDH10, CERKL, CFAP45, CIMAP2, CLDN5, CLEC19A, CLPSL1, CNDP1, CNTN6, COL7A1, COX7A1, CRYBB3, CTXND1, CXCR2, CXCR5, CYP2B6, CYS1,
DAND5, DAW1, DIO3, DNAJB13, DNALI1, DUSP13B, DYDC1, EDAR, EMP1, ENPP4, EPCIP, ERP27, ESR1, EXOC3L4, EXTL1, F7, FAAP100, FAM163A, FAM181B, FBXW10, FCER1G, FLI1, FOXA2, FSHR, GABRG1,
GARIN2, GBA3, GCKR, GFAP, GJA5, GK3, GOLGA6B, GOLGA8R, GPHRA, GSC2, GTF3C6, H2AJ, H3-5, H3C13, H3C14, HNF4A, HS3ST6, HTRA1, HYPK, IGFL3, IL1RAPL2, IRX1, ITGAL, ITGB7, ITGBL1,
IZUMO3, KCNG1, KCNK2, KCNT1, KIRREL3, KLHL1, LILRB3, LIPH, LMO4, LOC124900192, LOXHD1, LRRC36, LY6K, MAD2L1, MAG, MAGEA4, MAP1LC3C, MAPK11, MAPK8IP2, MC5R, MCHR1, MED12, MEIOSIN, MEIS2, MFAP4,
MGARP, MICAL1, MPPED1, MS4A6E, MSLN, MTTP, MUC19, MYL7, MZB1, NALCN, NDUFV2, NFE2, NFIC, NIPA2, NLRP7, NLRP9, NOTCH2NLB, NOTUM, NPB, NR1H4, NUTM2F, OR14A2, OR1A1, OR2F1, OR4D1,
OR52B2, OSTN, OVOL3, P2RX3, PADI1, PAG1, PAPOLB, PCDHA3, PCDHB4, PCDHB6, PCDHGB1, PCDHGB4, PDZD7, PECAM1, PENK, PITX3, PKIG, PLA2G4D, PLCH2, PLEKHG7, PLIN4, PNMA5, PODN, PON1, POSTN,
PRM1, PRR18, PRR19, PRTFDC1, PSORS1C1, PTGER1, R3HDML, RBMX2, RGPD6, RNF224, RSPO3, SAXO5, SCN2A, SEPTIN6, SGK2, SH2D6, SIX1, SLC26A9, SLC2A9, SLC35D3, SLC35G5, SLC43A3, SLC4A1, SLC4A9, SLC5A8,
SLC6A3, SMIM41, SMPD3, SP100, SPACA7, SPATA31F1, SPMIP11, SPN, SSTR1, SSTR5, SUN5, SYNE3, TAS2R46, TAS2R50, TBC1D3L, TCF3, TDRD1, TEX13C, TGM1, TM9SF3, TMC8, TMEM176A, TMEM204, TMEM33, TMIGD2,
TMPRSS12, TNFRSF25, TNFSF13, TTC22, TWF1, TXLNB, UBA7, UBR1, UQCRHL, VCX2, VMO1, VTN, VWC2L, WDR81, XPO5, ZACN, ZBBX, ZBTB16, ZGLP1, ZNF222, ZNF277, ZNF324B, ZNF404, ZNF441, ZNF467,
ZNF714, ZNF99

Silenced gene: RCHY1
